# LJP005 HA1E 24H-PF-477736-10

Organism: Homo sapiens
Source: Enrichr library LINCS L1000 Chem Pert
Set type: genes differentially expressed after treatment with a drug or compound
Resource: https://clue.io/

Up-regulated or higher (84):
- EFNA1 (ephrin A1)
- MMD (monocyte to macrophage differentiation associated)
- H2AC6 (H2A clustered histone 6)
- PYCARD (PYD and CARD domain containing)
- PRKCQ (protein kinase C theta)
- GLRX (glutaredoxin)
- TBC1D8 (TBC1 domain family member 8)
- EGR1 (early growth response 1)
- BTG2 (BTG anti-proliferation factor 2)
- CD9 (CD9 molecule)
- H2BC12L (H2B clustered histone 12 like)
- RGS16 (regulator of G protein signaling 16)
- PLAAT4 (phospholipase A and acyltransferase 4)
- CFB (complement factor B)
- GDF15 (growth differentiation factor 15)
- C3 (complement C3)
- RNF167 (ring finger protein 167)
- PRKAR2B (protein kinase cAMP-dependent type II regulatory subunit beta)
- NKG7 (natural killer cell granule protein 7)
- CYP4B1 (cytochrome P450 family 4 subfamily B member 1)
- MMP9 (matrix metallopeptidase 9)
- PMAIP1 (phorbol-12-myristate-13-acetate-induced protein 1)
- HOPX (HOP homeobox)
- RELB (RELB proto-oncogene, NF-kB subunit)
- MAFB (MAF bZIP transcription factor B)
- PXMP2 (peroxisomal membrane protein 2)
- SFN (stratifin)
- CDKN1A (cyclin dependent kinase inhibitor 1A)
- TFAP2B (transcription factor AP-2 beta)
- DENND2D (DENN domain containing 2D)
- S100A8 (S100 calcium binding protein A8)
- CCL5 (C-C motif chemokine ligand 5)
- ICAM1 (intercellular adhesion molecule 1)
- RCBTB2 (RCC1 and BTB domain containing protein 2)
- RAB13 (RAB13, member RAS oncogene family)
- LIMCH1 (LIM and calponin homology domains 1)
- SLC43A3 (solute carrier family 43 member 3)
- NR4A2 (nuclear receptor subfamily 4 group A member 2)
- CXCL1 (C-X-C motif chemokine ligand 1)
- KCNJ2 (potassium inwardly rectifying channel subfamily J member 2)
- FBLN1 (fibulin 1)
- IER5 (immediate early response 5)
- H2AC25 (H2A clustered histone 25)
- CXCL8 (C-X-C motif chemokine ligand 8)
- LMO3 (LIM domain only 3)
- NFIB (nuclear factor I B)
- TM7SF2 (transmembrane 7 superfamily member 2)
- CHI3L1 (chitinase 3 like 1)
- DDB2 (damage specific DNA binding protein 2)
- NMU (neuromedin U)
- STAP2 (signal transducing adaptor family member 2)
- IL1B (interleukin 1 beta)
- RGS2 (regulator of G protein signaling 2)
- SQSTM1 (sequestosome 1)
- CTSK (cathepsin K)
- APOC1 (apolipoprotein C1)
- CCL2 (C-C motif chemokine ligand 2)
- UCP2 (uncoupling protein 2)
- TNFAIP3 (TNF alpha induced protein 3)
- H2BC12 (H2B clustered histone 12)
- OLFM1 (olfactomedin 1)
- LAMP3 (lysosome associated membrane protein 3)
- PTGS1 (prostaglandin-endoperoxide synthase 1)
- TNFSF10 (TNF superfamily member 10)
- NFKBIA (NFKB inhibitor alpha)
- CCL4 (C-C motif chemokine ligand 4)
- H2BC5 (H2B clustered histone 5)
- CEBPB (CCAAT enhancer binding protein beta)
- BMP2 (bone morphogenetic protein 2)
- CCND3 (cyclin D3)
- PTPRO (protein tyrosine phosphatase receptor type O)
- SERPINF1 (serpin family F member 1)
- TYROBP (transmembrane immune signaling adaptor TYROBP)
- SOD2 (superoxide dismutase 2)
- CXCL2 (C-X-C motif chemokine ligand 2)
- H2BC21 (H2B clustered histone 21)
- DUSP6 (dual specificity phosphatase 6)
- GPNMB (glycoprotein nmb)
- TPSB2 (tryptase beta 2)
- H1-2 (H1.2 linker histone, cluster member)
- NELL2 (neural EGFL like 2)
- CXADR (CXADR cell adhesion molecule)
- CCL20 (C-C motif chemokine ligand 20)
- TPSAB1 (tryptase alpha/beta 1)

Down-regulated or lower (77):
ABCC5 ACTA2 ADAM10 ADAM12 AHNAK AK4 AMD1 ANXA6 ARF4 BNIP3 CALD1 CALU CD200 CD59 CDH2 CNDP2 CNN3 COL1A1 COL5A1 COL9A3 DACT1 DDX21 EFHD1 EGF ENO1
ENPP2 F2RL1 FABP7 FKBP14 GLIPR1 HAPLN1 HAS2 HNRNPDL HOXA10 IGFBP3 IGFBP5 ITGA6 KDELR2 LOX MAP1B MAP7 MBNL1 MFAP5 MICAL2 NEK7 NREP OAT OLFML2B OLFML3 PDLIM2
PFKP PGK1 PLOD2 PMP2 POSTN PRDX4 PRSS23 PYCR1 RCAN1 REXO2 RIOX2 RRS1 RSU1 SEPTIN11 SERPINE1 SFRP4 SLC2A1 SPTLC2 SYNCRIP TFF1 TNC TPM4 TRAM2 UAP1 UCHL1
VCAN XBP1
